# GPR158 knockdown 96h MCF7

Organism: Homo sapiens
Source: Enrichr library L1000 Kinase and GPCR Perturbations
Set type: genes differentially expressed after knockdown, knockout, mutation or overexpression of the named gene
Resource: https://clue.io/

Up-regulated or higher (300):
ABHD6, ACAA1, ACKR5, ADAM15, ADGRE5, AGK, AKIRIN1, ALDOA, ANKRD26, ANKS1B, AP1B1, AP4E1, AQP1, ARHGEF1, ARHGEF15, ASCL3, ATXN3, AVPR2, B3GALT5, BCO1, BLZF1, BPNT1, BPY2, BTF3, C14orf93,
C19orf73, CABP2, CATR1, CBFA2T2, CCL7, CCNA1, CDH8, CDK8, CDKL3, CEP131, CEP250, CEP43, CFAP43, CHRM4, CHRNA10, CHRNG, CIAO3, CIRBP, CLGN, CLUL1, CNOT3, CNTN5, COA1, COLQ, CRHR1,
CTBP2, CTNS, DBT, DCAF15, DDIT4, DELEC1, DHRS9, DIABLO, DISC1, DMC1, DMRT1, DNAJC17, DNALI1, DPYSL4, DRD3, DTX2, EGF, EHMT2, EIF3M, ELAVL3, ELL, EMX1, EPS8L1, EXOSC1, FAM224A,
FBXL15, FBXO22, FBXW11, FETUB, FGF12, FHIT, FKBP14, FOLR3, FOXB1, FSCN2, G6PC2, GAL3ST4, GALR2, GCK, GFRA3, GLP2R, GLRA3, GMEB2, GNRH1, GPR137, GPR162, GRM2, GUCA1A, GUCY2D, H2BC12,
H2BC4, H3-4, HADHB, HCRTR1, HLCS, HOXA2, HPS5, HRH4, IDH2, IFNA14, IFNA7, IGF1R, IL18BP, INHBC, IRF9, KAZN, KCNA4, KCNJ2, KCNV2, KHDC1L, KIF25, KIR2DS2, KIR3DL1, KRTAP5-8, LCOR,
LGALS8, LIM2, LIMK2, LINC00837, LINC01587, LIPA, LIPE, LOC100505870, LOC257152, LOC729164, LRFN3, LUC7L, LYPLA1, MACROD1, MAG, MAN1A2, MAP2K7, MAP3K9, MAPKAPK5, MAPKAPK5-AS1, MAU2, MC3R, MCAT, MFAP3, MIP,
MLLT10, MMP24, MOS, MPP3, MR1, MRPL16, MS4A6A, MYH1, MYH7, MYLK, MYO3A, N4BP3, NAA35, NBR1, NDOR1, NDUFAF5, NEBL, NECAB2, NEU3, NEUROG3, NF1, NFIL3, NFX1, NKRF, NMBR,
NOD2, NOP56, NOTCH1, NPFFR1, NR3C1, NUP88, OR7E156P, OVOL2, PAFAH1B1, PAFAH2, PCDHA9, PCID2, PDHX, PHF3, PIK3R5, PKIG, PLA2R1, PODNL1, PPA1, PPM1D, PPME1, PPP1R3A, PPP5C, PRDM9, PRMT3,
PRO2012, PRSS16, PSG3, PTGER1, PTH, PTTG2, PURA, QKI, RAB11FIP3, RAD21L1, RAG1, RARS2, RAX, RB1, RCAN2, RESF1, RFXANK, RGS6, RNF17, ROBO4, RPGRIP1L, RPL7, RPS2P45, RPS6KA6, RUNX1,
RXFP3, SCAI, SCARB1, SCN5A, SCN8A, SCO2, SCRN3, SEC14L3, SERBP1, SGCD, SHANK2, SHPK, SIM1, SIRT7, SLC12A3, SLC22A13, SLC24A1, SLC27A3, SLC50A1, SLC6A7, SNTB1, SPDEF, SPICE1, SPX, SRGAP3,
SRPX2, SUGP1, SYCP1, SYT12, SYT5, TAF1B, TAF7L, TARBP1, TAS2R13, TAS2R16, TAS2R3, TCF20, TEF, TET3, THEM6, THRB, THY1, TM4SF5, TMEM132A, TMEM8B, TNXB, TOMM70, TONSL, TRD, TSLIG3A,
TXK, UBE3A, UBTF, UGGT2, VAMP5, VHL, VPS50, VPS53, WDR25, WDR62, WNT2B, WNT6, WWP1, XBP1, XRCC3, YME1L1, YWHAH-AS1, ZFP36, ZFP69B, ZNF277, ZNF322P1, ZNF41, ZNF507, ZNF571, ZNF710

Down-regulated or lower (300):
VASH2, ITSN2, ABLIM1, ENTPD5, ATP8B3, CCL2, SENP5, AP1S2, SLC1A6, UBE2D1, GEMIN2, CENPA, NAALADL1, COG4, ZNF8, FAM66D, TIMM13, ITGB5, NRF1, VCX2, SP4, TLX1, PPIP5K1, RPL21, SEPTIN8,
TRPC5, ASMTL-AS1, HDGFL3, SPINT3, JAK2, RGR, GPN3, TRAK2, MROH7, CD300C, SLC5A5, POLG, ATP9B, CUL9, ONECUT2, APBA3, RPS13, NPAT, CCDC70, ADAM7, MAGEL2, MADCAM1, LRRC75B, KCNA2, KRT35,
SLC5A7, PDC, TTC33, GRIA3, RPS3, ECE2, ILK, CCT2, RPS27, ZNF142, NCBP2, DNASE1L3, PRUNE1, TGFB1I1, HES2, EEF1G, RPS24, RPN1, UTY, EFNA2, EIF5A2, PMS2P3, RAB7A, FERMT1, ARPIN,
C2CD5, TYMS, POLD1, SAC3D1, CEBPE, PLA2G4A, PPP2CB, PSMC4, SIPA1, DHRS12, CD36, ZNF586, TIMCC, RCE1, OPRM1, EMC8, TRIAP1, KDELR2, EDA2R, LOC100127886, MPL, RPS15A, KRTAP1-3, DUSP3, PWP1,
SYMPK, FAM149B1, NUDT1, NPDC1, CLUHP3, DNAAF8, ZBED5, ABCD2, LBR, SFMBT1, ARMC8, LRP8, ACTL8, KIR2DL2, DHFR, LRRC40, GNPTAB, CNTNAP1, C2CD2L, CCKAR, TTTY15, TAS2R7, PSMD2, FGF17, RPLP1,
SEMA6D, MED12, ERH, RXRB, KRT38, PFKFB1, GCM1, PFKFB2, NASP, LAP3, GRIP2, SLC35A3, RIT2, EBNA1BP2, OR10C1, NNT, DDX39A, DDIT3, LSM2, LOC100131532, PIGC, RPL27, AMFR, CYP3A43, ERAP1,
APC2, RPL32, TMPO, CARD9, CPA1, KRT37, UBASH3A, MYL12B, MAX, TFAM, REPIN1, PNMA3, MRPL58, SMIM14, MYO1A, GNPDA1, ZZEF1, HROB, TUBA1B, NUP54, ACADS, C11orf71, HNRNPDL, FMO4, ADORA1,
SLC35F2, ACTG1, LRP10, RUNX2, CLPB, HOMER1, DRP2, TENM4, CCND3, PSME1, CLASP2, PGAP6, TUB, IFT22, LMTK1, SPG21, GRM1, FRAT1, SLC35F6, GLOD4, CDKL2, SORBS3, GLRA1, PPP2CA, PSMB8,
PSMD11, SMIM8, FOSL1, FGD2, DPH2, CCDC93, VRK1, HECTD3, MSL3, DNTTIP2, ESS2, PGP, DHX32, RBM34, TUBA1C, ZSCAN5A, TRIM3, MAN2B1, KPNA4, CYLC1, SLC22A11, CRISP1, ADAM20, PURG, PRNP,
ONECUT1, POP5, GIT2, OR1A1, COMMD9, MTA2, SPACA1, KIR3DL3, FHIP2B, E2F3, MATN3, WNT11, ATG13, UBE2N, CLIC4, KANSL1L, ERBB2, PPP1R2C, PLA2G3, PXN, USP49, CFP, RFC4, AP1G1, PTPN1,
KLHL29, NAA80, DRG1, GET1, SNRNP40, LPAL2, TBR1, TAS2R14, HOMER2, MCUR1, PBOV1, DPF3, CLIP2, ZNF224, ANP32E, LYZL6, BCL7B, SLITRK3, CENPO, TICAM1, TMEM183A, CEP135, ADCK2, PARL, CRYGB,
RPS10, YKT6, LAMTOR3, CEP162, NPAS3, RAD51D, TWF2, AIF1, MLLT11, GRIK4, TRIP12, CHPF, DLAT, CBX5, BFSP2, MAP4K5, UNG, RNF2, NUP85, OXSR1, H4C13, PAQR3, CAMK4, BTG4, PRKX
